# Gallic acid_LoVo

Organism: Homo sapiens
Source: Harmonizome dataset Tahoe Therapeutics Tahoe 100M Perturbation Atlas
Set type: drug perturbation
Association: gene-drug perturbation associations by differential expression of gene following drug perturbation
Measurement: gene expression by RNA-seq

Gallic acid perturbation in LoVo cell line (Tahoe Therapeutics)

Increased expression (100):
HSPA5, TMSB10, PTMA, AHNAK, MSI2, HSP90B1, GARS1, RPL23, RPLP0, EPS8, TPT1, RPL4, RPL13A, RPLP1, RRBP1, LAMB3, MDM2, ACTG1, PELI1, GFPT1, HMGB2, HDLBP, PLAC8, DDIT4, FAT1,
OGA, RPL35A, IARS1, GDF15, MARCHF6, NFIA, NUCKS1, CANX, RAD21, RNF19A, KIF5B, GSTP1, EIF4A1, KDM3A, EIF1, DGKD, NRN1, TBC1D8, USP3, PPARG, VPS37B, RPL14, SF3B2, COPB2, YBX3,
UBE2H, EIF4B, MYL12B, MAP3K2, GRB10, LIN54, H1-0, NT5C2, PRELID2, HNRNPD, RPL12, ARF1, PIK3C2A, PDIA4, YWHAZ, RPS9, PYGB, LHFPL2, TOP2A, CDC42BPA, WDR45B, FRMD3, TOP1, VDAC1, MAML3,
ZMYM2, DEK, SAFB2, NPEPPS, SORL1, SMCHD1, RBM25, EIF3L, SBF2, SERINC5, SLC25A5, KHDRBS1, TKT, SEC61G, SLC25A36, RAB3GAP1, ST13, GSK3B, OSBPL3, STRN3, PER2, RPL23A, TANC1, HMGB1, IQGAP2

Decreased expression (100):
- ITGA2 (integrin subunit alpha 2)
- LMO7 (LIM domain 7)
- GPRC5A (G protein-coupled receptor class C group 5 member A)
- RPS2 (ribosomal protein S2)
- CD55 (CD55 molecule (Cromer blood group))
- RPS12 (ribosomal protein S12)
- RPS6 (ribosomal protein S6)
- MYO1E (myosin IE)
- IL1RAPL1 (interleukin 1 receptor accessory protein like 1)
- HSP90AA1 (heat shock protein 90 alpha family class A member 1)
- ZSWIM6 (zinc finger SWIM-type containing 6)
- PDE4D (phosphodiesterase 4D)
- ITPRID2 (ITPR interacting domain containing 2)
- SERPINB1 (serpin family B member 1)
- CEACAM5 (CEA cell adhesion molecule 5)
- PHLDA1 (pleckstrin homology like domain family A member 1)
- POTEF (POTE ankyrin domain family member F)
- PTPRR (protein tyrosine phosphatase receptor type R)
- F3 (coagulation factor III, tissue factor)
- ZC3HAV1 (zinc finger CCCH-type containing, antiviral 1)
- PTPRB (protein tyrosine phosphatase receptor type B)
- EZR (ezrin)
- SQSTM1 (sequestosome 1)
- MUC13 (mucin 13, cell surface associated)
- RPL21 (ribosomal protein L21)
- GCNT3 (glucosaminyl (N-acetyl) transferase 3, mucin type)
- HLA-B (major histocompatibility complex, class I, B)
- CALB1 (calbindin 1)
- ANXA2 (annexin A2)
- IMMP2L (inner mitochondrial membrane peptidase subunit 2)
- PDLIM5 (PDZ and LIM domain 5)
- RPL26 (ribosomal protein L26)
- CCSER1 (coiled-coil serine rich protein 1)
- KRT18 (keratin 18)
- EGFR (epidermal growth factor receptor)
- KTN1 (kinectin 1)
- FRMD5 (FERM domain containing 5)
- ERO1A (endoplasmic reticulum oxidoreductase 1 alpha)
- MPRIP (myosin phosphatase Rho interacting protein)
- TJP1 (tight junction protein 1)
- BRD2 (bromodomain containing 2)
- RPS13 (ribosomal protein S13)
- DSG2 (desmoglein 2)
- SRRM2 (serine/arginine repetitive matrix 2)
- IFI6 (interferon alpha inducible protein 6)
- HPGD (15-hydroxyprostaglandin dehydrogenase)
- PATJ (PATJ crumbs cell polarity complex component)
- SVIL (supervillin)
- TNFRSF21 (TNF receptor superfamily member 21)
- RPS17 (ribosomal protein S17)
- RPS8 (ribosomal protein S8)
- BACE2 (beta-secretase 2)
- EIF2AK2 (eukaryotic translation initiation factor 2 alpha kinase 2)
- DNAJA1 (DnaJ heat shock protein family (Hsp40) member A1)
- CAV2 (caveolin 2)
- HSP90AB1 (heat shock protein 90 alpha family class B member 1)
- RPL37A (ribosomal protein L37a)
- RIGI (RNA sensor RIG-I)
- PKM (pyruvate kinase M1/2)
- RPL11 (ribosomal protein L11)
- MYH14 (myosin heavy chain 14)
- STAT1 (signal transducer and activator of transcription 1)
- RPL9 (ribosomal protein L9)
- TMTC2 (transmembrane O-mannosyltransferase targeting cadherins 2)
- ASPH (aspartate beta-hydroxylase)
- LAMC2 (laminin subunit gamma 2)
- SLC38A2 (solute carrier family 38 member 2)
- EEF1A1 (eukaryotic translation elongation factor 1 alpha 1)
- ERBIN (erbb2 interacting protein)
- CATSPERB (catsper channel auxiliary subunit beta)
- TSPAN8 (tetraspanin 8)
- SLCO1B3-SLCO1B7 (SLCO1B3-SLCO1B7 readthrough)
- OSBPL8 (oxysterol binding protein like 8)
- WWC1 (WW and C2 domain containing 1)
- RPL31 (ribosomal protein L31)
- EEF1G (eukaryotic translation elongation factor 1 gamma)
- NPSR1 (neuropeptide S receptor 1)
- RPL3 (ribosomal protein L3)
- SP100 (SP100 nuclear body protein)
- LRRC23 (leucine rich repeat containing 23)
- TMEM45B (transmembrane protein 45B)
- NFKBIZ (NFKB inhibitor zeta)
- FLNB (filamin B)
- RABGAP1L (RAB GTPase activating protein 1 like)
- CCDC91 (coiled-coil domain containing 91)
- CSNK1A1 (casein kinase 1 alpha 1)
- BRIP1 (BRCA1 interacting DNA helicase 1)
- ATXN1 (ataxin 1)
- CEACAM6 (CEA cell adhesion molecule 6)
- ERC1 (ELKS/RAB6-interacting/CAST family member 1)
- LOC102724023 (glutamine amidotransferase class 1 domain containing 3B)
- UTRN (utrophin)
- CLIC5 (CLIC family member 5)
- INTS6 (integrator complex subunit 6)
- SPTBN1 (spectrin beta, non-erythrocytic 1)
- ARIH1 (ariadne RBR E3 ubiquitin protein ligase 1)
- OAS3 (2'-5'-oligoadenylate synthetase 3)
- RPS23 (ribosomal protein S23)
- PDIA3 (protein disulfide isomerase family A member 3)
- SLTM (SAFB like transcription modulator)
